Organism: Homo sapiens
Source: Harmonizome dataset LINCS L1000 CMAP CRISPR Knockout Consensus Signatures
Set type: gene perturbation
Association: gene-gene associations by differential expression of gene A following perturbation of gene B
Measurement: gene expression by L1000 assay

Increased expression (250):
DNAJA3, CA2, S100A7, IFI27, KRT14, TNFSF10, GCH1, CFB, TNFAIP3, ISG20, BST2, MT2A, ISG15, COG7, SPRED2, RSL1D1, ABLIM1, CXCL13, ZNF91, PFKP, TRIM22, BMP4, NFKBIA, CCNB1IP1, LGALS2,
AZGP1, MT1HL1, SP110, IFIT3, EIF5A, RIGI, MT1E, AK4, IFI6, RNF167, POLR2D, DEFB1, SPRR1A, CRK, LTB, IFIT1, QRSL1, LITAF, PDZK1IP1, SPRR2B, SERPINI1, AKIRIN1, CSTA, IL6ST, SMAD3,
CXCL14, MT1X, ALDH7A1, PSMB8, ADM, TAP1, MT1H, RTP4, DEFB4A, FAIM, FLT3, SPRR3, UBE2L6, MT1F, EIF2S3, LEPROT, ASH2L, RMND1, SPRR1B, CXCL10, KRT17, TNFAIP8, IRF7, PXDN, MYO1C,
KLF6, TUBB2A, RAB11FIP1, PRSS8, COL9A3, SELL, CRABP1, CD200, SP100, POLDIP2, GAB2, MPHOSPH8, MT1G, KLK7, GATC, MVP, CCNC, NSA2, TNFRSF10B, PSMB9, ECHDC3, RRAGC, GBP1, RAB29, HSPA8,
MNAT1, RSAD2, SINHCAF, VSNL1, HSPD1, PLPBP, BIK, OAS1, BFAR, HPD, SERPINB1, IFITM3, PTHLH, ATF3, RELB, KLF9, IFIH1, NVL, IFITM1, SHTN1, CDKN1A, EFHD1, CRABP2, KLK5, TSPAN3,
HSP90AB1, CEMIP, CAPG, ALCAM, CARHSP1, REEP5, RIPK2, RFNG, PEBP1, CTTN, CXCL11, IRF9, IRF1, SP140L, BCL11A, NAB1, CDC42, BPHL, KLK6, PNO1, IER3, TNFRSF12A, RBMS1, OASL, MCM2,
GAL, GRAMD2B, LOX, RPP40, IFI44L, PHF11, WARS1, KRT81, GPC3, KCNJ16, DENND5A, RND1, TNIP1, CXCL2, RHCG, HMOX2, NPM1, CD74, TICAM1, HLA-B, OAT, APEX1, ZC3H12A, PSMA7, PPA1,
CITED2, MXI1, LYRM4, DSP, CLNS1A, AIM2, MX1, PMAIP1, AUTS2, IER2, SRPX2, ADAM19, ELP3, B2M, SELE, TAF10, CX3CL1, CTSS, HSD11B2, SLC16A1, ANXA2, ZYX, FOXC1, USP18, KLK10,
GTF2H1, IFIT5, EREG, AKAP12, CARMIL1, SET, ELOVL1, ERGIC2, SERPINB2, IL36G, RIDA, NFATC2IP, DARS1, COL9A2, EAF2, CUBN, S100A2, STAT1, RBM34, CNN2, ICAM3, SAMD9, CYP26A1, CALB1, ANG,
PI3, FGF13, WASHC4, BMERB1, GZMK, USP15, C12orf43, NAGPA, TM4SF1, OXA1L, RIPOR2, PIGP, JPT2, CBFB, BHMT2, F2RL1, STC2, HILPDA, CCL17, RNASET2, ZNF430, SSR3, PIP5K1A, FN1, HCP5

Decreased expression (248):
AGR2 SSBP2 NFATC3 OLFM4 ALOX5 COPS7A TFF3 DES RPS4Y1 CD163 CYP1B1 STAB1 S100P VSIG4 PCP4 ZBTB18 BCHE SAMSN1 FBXO11 DDAH1 DLK1 C1QB TPSAB1 COLEC12 CHI3L1
TCN1 LTF PID1 TXNIP GOLM1 TSPAN7 TCIM APOD LGR5 GRIA2 SRPX SCGB1D2 SLIT2 PTCH1 MLPH MAGED1 NEAT1 IGFBP5 CD14 COL6A2 GALC CD320 PPP1R3C PLTP KCND3
PFKM SCAF4 PKIA MUC5B FBLN1 DMD SKP2 ATP2A2 CCR1 FCGR2B MYOT KANK2 MAOA PDGFRA BRCA1 HMGCS1 SYNM MYH11 METRN TYROBP FCGR3B DPM3 VPS13A DMXL2 PCSK1
KLHL41 ADAM9 WDR7 C4BPA AGTR1 PDLIM3 NPTX2 SUB1 FTH1 PLA2G2A APLP2 FCGBP HPGD NEK2 GAS1 KRT19 HMGB1 PDLIM5 CAMP CCP110 CRISP3 FOXM1 MYL2 COL6A3 TNNI2
ATP8A1 PPA2 TSPAN12 SFTPA2 TOB1 CXCL5 TARDBP BHLHE41 PDZRN3 DPYD LYVE1 TTN PRKDC RTN3 FBXL7 TOP2A SIK1 C1QA VAMP1 RAMP1 NR2F1 FCGR2A SPINK1 CCL2 SLC24A3
KDM5D ALOX5AP GBE1 RNASE1 C5AR1 OGDH PRUNE2 KIAA0232 C1R MARCO MBOAT7 DPT FCER1G SPON2 PTP4A2 KIF18B PPM1B RPA1 ZFP36L1 KCNK3 YKT6 ALDH1A1 MYH2 LEF1 NLGN4X
F13A1 IFT74 A2M GGA1 FEN1 SPRY1 SKIC2 SFTPB DEFA5 MYBPC1 TMEM164 RAD51AP1 HMGB3 IGFBP4 GNA11 LUC7L3 TMX4 PAFAH1B1 INSIG1 KIF20A HNRNPH2 FGFR3 CKM RCBTB2 ENPP4
LPCAT1 CDC25B NDUFA5 MAGEA3 CCNB2 RXRA NAMPT HMGB2 MICALL2 COL1A2 SMC1A ADCY2 USP32P2 ZNF329 ACSL1 PRG2 ATP5ME ACSL5 NECTIN3 TNNT3 MEF2C PTPN13 C14orf132 IGFBP1 FHOD3
PLA2G7 TMEM158 DEFA4 ACTC1 TPM3 ZNF331 MYL1 NPL RTN2 CIT ZNF432 TMSB15A DPY19L1 HNRNPR HDC LRIG1 SLN ANP32E REEP1 CD209 HSD17B2 ACTA1 EPHX1 TGFBI IFT81
SDC3 MANSC1 LAMC1 LGR4 EFHD2 PPP1R9A SERPINA1 CYP4F3 RAD21 PLCB3 H2AX CRISPLD2 HERPUD1 SEC16A MB POLD2 COL21A1 HS2ST1 GPM6A AKR7A2 ICMT ATP1A2 YBX3

Gene set: CTLA4
cytotoxic T-lymphocyte-associated protein 4. This gene is a member of the immunoglobulin superfamily and encodes a protein which transmits an inhibitory signal to T cells. The protein contains a V domain, a transmembrane domain, and a cytoplasmic tail. Alternate transcriptional splice variants, encoding different isoforms, have been characterized. The membrane-bound isoform functions as a homodimer interconnected by a disulfide bond, while the soluble isoform functions as a monomer. Mutations in this gene have been associated with insulin-dependent diabetes mellitus, Graves disease, Hashimoto thyroiditis, celiac disease, systemic lupus erythematosus, thyroid-associated orbitopathy, and other autoimmune diseases. [provided by RefSeq, Jul 2008] (NCBI Entrez Gene Database, 1493)
Link: https://ncbi.nlm.nih.gov/gene/1493
